# Crispr Non-Canonical Nucleosome Baf GSE129846 8

Organism: Mus musculus
Source: Enrichr library RNAseq Automatic GEO Signatures Mouse
Set type: genes differentially expressed between conditions of a GEO RNA-seq study

Up-regulated or higher (250):
Aars1, Acadvl, Acp6, Adarb1, Ahi1, Aldh2, Angptl2, Armcx4, Armcx6, Asns, Asph, Atf4, Atp5f1b, Basp1, Bcat1, Bmyc, Bsg, C1qbp, C9orf72, Cars1, Casp6, Ccl3, Ccl4, Cct3, Cct5,
Cct7, Cd24a, Cdca7, Chchd10, Cks2, Clpb, Cnn3, Cth, Ctps1, Cul7, Ddit3, Ddx1, Ddx3y, Dmwd, Dnmt3b, Dut, Eef1b2, Eef1g, Egln3, Egr1, Egr2, Eif2s2, Eif2s3y, Eif3c, Eif4e,
Eno2, Epb41l2, Epcip, Epn2, Eprs1, Erh, Ero1a, Ezh2, Fabp5, Fam98b, Fbl, Fh1, Galk1, Galnt3, Gar1, Gars1, Gatm, Gcat, Rgs16, Gm10052, Gm10275, Gm13092, Gm15387, Gm15500, Gm28661,
Gm29216, Gm5148, Gm7536, Got1, Grip2, Hax1, Hilpda, Hk2, Hmgn1, Hmgn5, Hnrnpa1, Hnrnph1, Cpd, Hsp90ab1, Hspa5, Hspa9, Hspd1, Hspe1, Iars1, Il10, Impdh2, Ipo5, Ipo7, Irf8, Kdm5d,
Las1l, Ldhb, Lig1, Lmnb1, Lonp1, Lsm4, Lta, Luc7l2, Lyar, Mars1, Mcm5, Mcm7, Metap1, Mif, Atr, Morf4l2, Mpc1, Pfn2, Mrpl23, Mrps10, Mrto4, Mt1, Mt2, Mt3, Mtf2,
Mthfd2, Myb, Nap1l1, Nars1, Ncf1, Ncs1, Noazfp, Noc2l, Nop56, Nphs1, Npm1, Nsun2, Nupr1, Odc1, P4ha2, Pa2g4, Pabpc4, Park7, Parp1, Pdap1, Pde7a, Pebp1, Pfdn5, Phf10, Phgdh,
Phpt1, Pim3, Pkp2, Pla2g12a, Plagl1, Plek, Plxna3, Prelid3b, Prmt7, Psat1, Ptma, Lars1, Ptprs, R3hcc1, Rabggtb, Ran, Rbbp7, Rbm17, Rbpj, Rcc2, Rpl10, Rpl10a-ps1, Rpl14-ps1, Rpl21, Rpl23,
Rpl27a, Rpl3, Rpl30, Rpl31, Rpl35, Rpl36, Rpl36a-ps2, Rpl36al, Rpl36a, Rpl37, Rpl39, Rpl7a, Rpl8, Rplp2, Rps12-ps9, Rps2, Rps26, Rps29, Rps8, Rpsa, Rrp1b, Ruvbl1, Sars1, Sdf4, Sec61g, Sem1,
Set, Sgk1, Spp1, Shmt2, Slc25a5, Slc30a2, Slc39a8, Slc3a2, Slc44a1, Slc4a11, Slc5a3, Slc7a1, Slc7a5, Smox, Smyd2, Smyd3, Smyd5, Snrpa1, Snrpf, Sod1, Ssrp1, St13, Stk38l, Supt3, Syce2,
Tars1, Tbc1d31, Tcp1, Tfrc, Tgm2, Timeless, Tnfrsf8, Tspan3, Ttc3, Ttc39c, Tubb2b, Tube1, U2af1, Uap1, Uhrf1, Umps, Uty, Vldlr, Wdr43, Xpot, Yars1, Ybx1, Ybx3, Zfas1

Down-regulated or lower (249):
Klf3, Pag1, Pglyrp2, Tspoap1, Frmd5, Pde2a, Tapbp, Drc1, Zbp1, Sike1, Sla2, Ppp1r18, Il2rb, Gm12250, Rasa3, Cd27, Itgb3, S100a4, Fam53b, Znfx1, Ube2l6, Fut8, Ifi206, Trbc2, Add3,
Bin2, Bcl2l11, Slc43a2, Laptm5, Ccr2, Il18rap, Dennd1c, Klf2, Cdc25b, Dtx3l, Lrrc8c, Gm13461, Jaml, Prex1, Btg2, Cd8a, Cacnb1, Aak1, Ltf, Tcp11l2, Foxp3, Gm8797, Nacc2, B4galt1, 9930111J21Rik2,
Ssh2, Oas3, Foxo1, Cdc42se1, Syt11, Osbpl5, Ipcef1, Cblb, Fry, Rasgrp1, Bcl9l, Gbp3, Glipr1, Irf2, Lbh, Prkx, Dock2, Ccnd2, Nlrc5, Elf1, Capn2, Lrrc8a, Atp8b4, Ptpn9, Samhd1,
Hsd11b1, Elf4, Rcsd1, Klrk1, Pim2, Itgb7, Zscan29, AI467606, Igtp, Mtmr3, Gzmc, Slc12a6, Osbpl3, Ifitm1, Rasgrp2, Eeig1, Entrep3, Ifitm3, Myadm, Rps15a-ps7, Tor1aip1, Ly6c1, Kat2b, Cnn2, Ifi209,
Sla, Ppm1h, Gpd1l, Sbk1, Tmem64, Rnf213, Socs2, Cd48, Dusp7, Trib2, Ripor2, Trbc1, Nsd3, Hipk2, Tnfrsf26, Slfn1, Irf9, Irgm2, Iqgap2, Zbtb4, Shisa5, Gbp4, Atp1b3, H2-T24, S1pr1,
Gata3, Flna, Gna15, Cyth1, Gvin3, Nfatc2, Myo1f, Kbtbd11, Gvin1, L1cam, Ifi27l2a, Klf13, Ppp1r9b, Arhgef11, Arl4c, Ecm1, Vsir, Tlr1, Txnip, Il2rg, Arid5b, S1pr4, Cdipt, Tgtp1, Ccs,
Dok2, Ablim1, Lsp1, Ifi203, Prkcq, Zfp831, Lrrc32, Cd8b1, Ly6e, Ankrd44, E2f2, Sun2, Nipal3, Gvin2, Pik3r5, Cxcr3, Resf1, Gata1, Zfp53, Igflr1, Grap2, Pnrc1, Gzmb, Sh2d3c, Saraf,
Fam78a, Cd52, Il1rl1, Ighm, Gm26992, Ep300, Mxd4, Spn, Samd9l, Iigp1, Slfn2, Ms4a6b, Gvin-ps6, Lats2, Evl, Itpkb, Zfp36, Sp100, Gpr55, Sell, Abhd2, Ifi208, Tgtp2, Lgals3bp, Selplg,
Gramd4, Itgae, Rgs14, Dgka, Arap2, H3f3c, Il10ra, Tgfbr2, Ypel3, Ube2h, Lfng, Arhgef18, Atp10d, Socs3, Macf1, Ighd, Serinc3, Slamf6, Ifi47, Map6, Gbp6, Ctsa, Rigi, 9930111J21Rik1, Slfn8,
Gm2a, Parp14, Ms4a4b, Mark2, Glipr2, Itga6, Pik3r1, Rap1gap2, Pcyt1a, Epsti1, Irgm1, Gzma, Actg1, Npc2, Arhgap4, Gvin4, Arhgef1, Mndal, S100a6, Gbp7, Dnah8, Gbp2, Ppm1l, Stk10

Study: GSE129846
